Gene list: CHEK1
Species: Homo sapiens
Database: Enrichr library LINCS L1000 CRISPR KO Consensus Sigs
Set type: genes differentially expressed after knockdown, knockout, mutation or overexpression of the named gene
Resource: https://maayanlab.cloud/sigcom-lincs/#/Download

Up-regulated or higher (240):
CDKN3, KLF9, PPP1R15A, CENPE, MARCKS, CXCL13, ALCAM, GLA, IMPA1, SIK1, PTTG1, CYP27B1, BCL3, BIRC3, GADD45B, HSPA2, TUBA4A, CLEC11A, CLEC2B, TDO2, MFAP3L, F3, RELB, SLPI, FDXR,
KIF20A, AP1S2, LRRC59, EHF, CA2, PRG2, KRT14, IDO1, FPR1, TREM1, OLFML2A, RPS27L, NR2F1, FCGR3B, RFK, NCF2, UQCRFS1, MAFF, PLAUR, ABCA1, NFKBIA, SLC30A1, BTG3, XBP1, ID2,
PF4, HTRA1, SLC31A2, ENO3, PTP4A1, CXCL8, CITED2, HK3, SLC38A2, BASP1, IER3, DUSP1, GATA2, ZNF185, BTG2, JUNB, BEX3, IER2, KLF5, MAGEA6, PJA2, NOAZFP, KDM6B, MCL1, PLEK,
MICAL2, CCNL1, SCGB2A1, NR4A1, LCN2, KLF10, SERPINB5, ZYX, RABGGTB, BCL2A1, TNFAIP6, MAFB, CD177, MOSPD1, KRT10, BPI, FOSB, GTF2B, ABHD17A, SIRT1, S100P, RGS2, PRMT5, FOS, CXCL10,
DDIT4, ATF3, SERPINB7, CSF2RB, EGR1, GADD45A, CDK11A, NFKB1, ID1, MMP9, CDKN1A, SPINK4, RER1, KRT17, COLEC11, CD69, C5AR1, DDIT3, BTG1, CLGN, SAT1, DEFA4, PLXNC1, HOPX, ITGAM,
CYCS, FAM53C, IRS2, CLC, CPE, GPM6B, ANXA3, CXCL3, NOP16, MKNK2, LTF, UTP14A, CDC37, PTGER4, IER5, GCH1, P3H2, HSPA5, CCNL2, CEACAM8, CKS2, TNFAIP3, LMO4, PMAIP1, GBP1,
CLCN3, MICALL1, MAGEA3, S100A12, RNF167, ALAS1, C7, FCER1G, EIF5, TPSAB1, LAMP3, ARG1, TMSB15A, HBEGF, SUCO, HMG20B, PTGS2, NUP58, P2RY13, SCGB1D2, NXF1, LCP2, HMGCS2, KLK10, KRT23,
CD83, KLK11, CD55, AQP9, CXCL2, CD40, FCN1, ACTN1, DRC9, ARHGEF2, RHOB, DNAJB2, ID3, RNF6, AIF1, KLF4, FTH1, SERPINB2, TOB1, MNDA, RSRP1, WDR45B, CXCR4, EGR3, BRD2,
TNFAIP2, WDR7, SGK1, CEBPB, TCIM, EGR2, TCEAL9, SERPINA1, CYBB, CCL18, NSA2, NAT1, DNAJA3, IL2RG, UBE2C, CXCL9, FSCN1, VTCN1, MMP8, CST7, NDUFS7, CSAD, CD14, CCN3, RBM8A,
SIGLEC15, VEGFA, UFM1, NR4A2, S100A2, DUSP5, NDEL1, CLK4, CD36, UBE2S, CPA3, SNAI2, YRDC, RGCC, RXYLT1

Down-regulated or lower (248):
MBP, TEX10, VPS35, PSCA, DKK1, ITPR3, SOX11, SKP2, GSN, EFHD1, SLIT2, ZSCAN18, MX1, JAM3, ACTA2, PRDX2, IGF2BP3, PLPPR1, TGFBR3, HAS2, AUTS2, CHEK2, CD99, ZMIZ1, SSPN,
SERPINA3, THYN1, E2F3, APOD, SRC, NTRK2, EPS8, MXRA5, AKR1C3, KDM5D, A2M, SC5D, MELK, APOB, COL11A1, SRPX2, GINS2, CNN1, SLC25A13, NDN, SPOCK1, CES1, MGP, ABCC5, UCHL1,
STC1, TRAF5, MYO10, MPPED2, ATAD2, IL17RB, CNOT4, SERPINF1, PBX3, ZNF217, NAA40, LOX, STK39, PEBP1, NRIP1, DLAT, AKR1C2, KCNK1, COMP, BARD1, ST14, PCOLCE2, ALDH1A3, PTN, MYH10,
PLCB1, RAD51AP1, EXOC5, UBR5, ATP9A, HSPB8, TMX4, ALDH3A1, PCP4, BAG2, PLIN2, KLHL23, ACKR1, PLPP3, KMT2A, PLOD2, CCNE2, DCUN1D4, FZD7, RAD51, TFAP2C, SOAT1, SELENOW, MYBL2, TXNIP,
GINS1, TM4SF1, ABCG2, THBS2, PSPH, KLHL7, B4GALT6, ZHX2, HELLS, STK24, MSANTD2, TACC2, BCAT1, DNA2, SPC25, RBPMS, AFP, SCARB1, GPNMB, CYP1B1, EML4, PRIM2, HACD1, SCAMP1, AKR1B10,
APLP2, STT3A, MX2, SEPHS1, SCRG1, MSH6, CYB5R2, FANCL, TPM2, TKT, EPCAM, NQO1, NCAPD3, GPX2, AKR1C1, TBL1XR1, BRINP1, POSTN, PDGFRA, CMAS, FEZ1, CHEK1, MTCL1, DPYSL2, SLIT3,
ST3GAL5, GNPTAB, PCOLCE, WWTR1, COL2A1, FAM110B, FERMT1, SYNM, PTPRK, QPRT, FGFR1, MSH2, SRPX, PPP2R1B, CRABP1, WASF1, EIF1AY, GPRC5B, WEE1, SIX1, IFI16, PTGIS, LTBP2, RECQL, CFH,
CRYBG1, TF, TMEM97, S100A10, LMOD1, SCGB1A1, ACAN, ANXA10, NUP205, GTF2I, NME4, RPS4Y1, UNG, PENK, LPIN1, CFD, SMAD3, FA2H, MYH11, MCM10, IGFBP6, FBLN1, FRMD4A, DES, ME1,
PEG10, ZC3HAV1, AMDHD2, CD58, ITGBL1, BRIP1, IFIT1, SDC1, KRT19, MDK, GPC3, TFPI, TTF2, CDC123, LDOC1, FHL1, MET, IRX5, ELOVL6, EFR3A, DSCC1, TIMP3, SFRP1, HSPA1A, GPX3,
CTSZ, SEMA4C, ACOX2, CBR3, B3GALNT1, CDK19, LTBP1, SIK3, INAVA, BMPR1A, STON1, TMEM255A, GAPDH, PTBP3, MMP16, LPCAT1, ACTG2, IGFBP1, TUBB6, KRT20, MCM6, RBBP4, COLEC12
